ENSG00000284691
Homo sapiens, CM4AI KOLF21J CRISPRi Gene Perturbation Atlas, Harmonizome

Up-regulated genes (277):
ABCC9 ABHD8 ACE2 ACKR3 ACY3 ACYP1 ADAM7 ADAMTSL2 ADAMTSL5 ADGRB1 ADGRG3 ADNP ADRA1B AFMID AHNAK2 ANKRD26 ANXA10 AP3B1 AQP4 ARHGAP33 ARHGEF39 ARL4C ASF1A ATG13 AVP
BARD1 BEST2 BMP1 BTNL8 C10orf143 C13orf46 C17orf107 C1orf146 C1orf167 C1QTNF7 C2CD4D C7orf57 CAPN11 CCDC159 CCDC28B CCT6B CCZ1 CD300LF CD53 CEBPA CFAP119 CHI3L2 CHL1 CIMIP6 CLCNKA
CLDN34 CLEC4A CLEC4G CLPSL1 CMTM2 CNGA4 CNOT6 CNP CNR2 COA1 COQ5 COX7C CRACDL CRYBB3 CRYGB CT55 CX3CL1 CYP2E1 DCLK2 DCXR DGCR6 DNAH10 DNAJC25 DNASE1L2 DOK7
DPF1 DRD5 DSG1 DXO EEF1A1 EI24 ENTPD2 ENTPD8 EXOG F9 FAIM2 FAM110C FAM162A FARSA FCRL1 FEM1C FOXR1 FPR2 GABRR3 GALNTL5 GCKR GGTA1 GJB5 GOLGA6L10 GPR12
GPR162 GPR78 GRK7 GSTO2 GTF2A2 GTSF1 GUCA1C HCRTR1 HCRTR2 HIC1 HIGD1C HLA-G HNRNPDL HSD17B3 IFT70A IGFL3 IL17B INPP5D IQCC IQCN IRGM ITGB8 ITPRID1 IZUMO3 KCNC2
KCNK2 KISS1R KLHDC8B KLHL7 KLK4 KTN1 LAIR1 LAMA3 LDB3 LDLRAD4 LMNTD1 LOC124902436 LOC124906010 LPA LRG1 LRRC36 LRRC70 LTB LTF MAMLD1 MAMSTR MAS1 MED23 MLANA MMP3
MOBP MS4A12 MT1M NACA2 NCCRP1 NDC1 NFAM1 NLRP14 NOBOX NOVA1 NPIPA6 NPIPB6 NR0B1 NXPH4 OR13A1 OR2A14 OR2A25 OR51I2 OR8A1 OVGP1 P2RY2 PAM16 PAX5 PAX7 PCDHA6
PCDHGA4 PCDHGA9 PEAK1 PEAK3 PKP1 PLA2G5 PLGLB2 PLVAP PNMA8B POU4F3 PPBP PQBP1 PRDX3 PRR35 PRSS53 PSCA PSD2 PSMG1 PTGDR2 PTPN7 R3HDM2 RADIL RAET1E RASD2 RCSD1
RFPL2 RGL4 RHOBTB1 ROBO2 ROPN1 RPEL1 RRP12 RTN4R S100A7 SAP30BP SCN2A SCRT2 SENP2 SEPTIN12 SERPINI2 SGCB SHOX SIGLEC15 SLC12A3 SLC25A14 SLC25A6 SLC36A2 SLC5A8 SLC5A9 SLIRP
SMCO1 SMIM36 SNED1 SNURF SPATA22 SPHK1 SPN SRCIN1 SSBP1 ST6GALNAC2 STXBP6 SUCLG1 SULT1A2 SULT1A3 SVOP TAS2R46 TBATA TCAF2 TCN1 TEX48 THEM6 TIAM1 TM4SF19 TMBIM1 TMEM107
TMEM150B TMEM87A TMIGD2 TNFRSF19 TP53I11 TRAF1 TRDN TREH TRIM15 TSKS TSPAN6 TTF2 TUBB3 TUFM UPP2 VAX2 VEGFD VIT VSTM2A VWF WNT16 WNT7A YBX1 ZNF107 ZNF24
ZNF648 ZPBP
